# LJP005 HS578T 3H-torin-2-0.04

Organism: Homo sapiens
Source: Enrichr library LINCS L1000 Chem Pert
Set type: genes differentially expressed after treatment with a drug or compound
Resource: https://clue.io/

Up-regulated or higher (60):
AMIGO2, ANKRD10, ARID5B, AZGP1, CBLB, CCN2, CDKN1B, CEBPA, CITED2, CLPX, DCN, DEPP1, DKK1, DNAJA3, DUSP6, EGR3, EPS8, ERBB4, FST, FZD7, GADD45A, GADD45B, GATA3, GDF15, GNAI1,
GOLGA8A, GRAMD1C, GULP1, HBP1, HNRNPD, ID4, IRS1, MT1E, MT1F, MT1G, MT1H, MT1HL1, MYC, MYO6, NEAT1, NOTCH2NLA, PDGFRA, PEG3, PLK2, PTN, RPL37A, RSRP1, SEMA3C, SFRP1, SMAD3,
SOX4, STX1A, TBX3, TFAP2B, TFPI, TRPS1, TSPAN5, TUT7, VTCN1, ZNF277

Down-regulated or lower (42):
ALOX5AP, ARPP19, B4GALT5, CA1, CCND2, CD24, CDC25A, CEACAM6, CKB, CST7, CSTA, CXCL10, CXCL13, CXCL9, DDIT4, EPB41L3, GBP1, GPRC5A, HSPA1A, IL32, KRT13, KRT4, LAPTM4B, LYN, MMP12,
MMP9, NGRN, NLRP2, OLFM4, PAIP1, PHLDA1, PLAC8, PRKCB, PRSS21, RGCC, RRS1, S100A8, SELENBP1, SPP1, SRGN, TGFA, WSB2
